CPD002 PC3 24H-alfacalcidol-10.0
Homo sapiens, Enrichr library LINCS L1000 Chem Pert

Set type: genes differentially expressed after treatment with a drug or compound
Resource: https://clue.io/

Up-regulated or higher (71):
- SMYD3 (SET and MYND domain containing 3)
- RSU1 (Ras suppressor protein 1)
- ARHGAP22 (Rho GTPase activating protein 22)
- CDC25B (cell division cycle 25B)
- FBXO9 (F-box protein 9)
- RELB (RELB proto-oncogene, NF-kB subunit)
- RTN3 (reticulon 3)
- ARHGAP19 (Rho GTPase activating protein 19)
- CLN8 (CLN8 transmembrane ER and ERGIC protein)
- OR2B2 (olfactory receptor family 2 subfamily B member 2)
- CNMD (chondromodulin)
- TALDO1 (transaldolase 1)
- CDKN2D (cyclin dependent kinase inhibitor 2D)
- APAF1 (apoptotic peptidase activating factor 1)
- DUSP22 (dual specificity phosphatase 22)
- PRLH (prolactin releasing hormone)
- GNAI2 (G protein subunit alpha i2)
- AKT1 (AKT serine/threonine kinase 1)
- FOXM1 (forkhead box M1)
- ARIH1 (ariadne RBR E3 ubiquitin protein ligase 1)
- ATF1 (activating transcription factor 1)
- COPS8 (COP9 signalosome subunit 8)
- UGDH (UDP-glucose 6-dehydrogenase)
- PSMB5 (proteasome 20S subunit beta 5)
- CST8 (cystatin 8)
- PRDM5 (PR/SET domain 5)
- PPFIBP2 (PPFIB scaffold protein 2)
- HNRNPH3 (heterogeneous nuclear ribonucleoprotein H3)
- PRPF18 (pre-mRNA processing factor 18)
- NPM3 (nucleophosmin/nucleoplasmin 3)
- DNAJC15 (DnaJ heat shock protein family (Hsp40) member C15)
- LAPTM5 (lysosomal protein transmembrane 5)
- ADH5 (alcohol dehydrogenase 5 (class III), chi polypeptide)
- CD40 (CD40 molecule)
- IDH2 (isocitrate dehydrogenase (NADP(+)) 2)
- PID1 (phosphotyrosine interaction domain containing 1)
- H2BC8 (H2B clustered histone 8)
- IFT81 (intraflagellar transport 81)
- ALDH3A2 (aldehyde dehydrogenase 3 family member A2)
- GZMB (granzyme B)
- LMF2 (lipase maturation factor 2)
- ASAP2 (ArfGAP with SH3 domain, ankyrin repeat and PH domain 2)
- TANC2 (tetratricopeptide repeat, ankyrin repeat and coiled-coil containing 2)
- NPM1 (nucleophosmin 1)
- ETV2 (ETS variant transcription factor 2)
- PRCP (prolylcarboxypeptidase)
- RFC5 (replication factor C subunit 5)
- CDK6 (cyclin dependent kinase 6)
- CEP72 (centrosomal protein 72)
- SNCA (synuclein alpha)
- ATXN2L (ataxin 2 like)
- MSX1 (msh homeobox 1)
- CDH3 (cadherin 3)
- IL22RA1 (interleukin 22 receptor subunit alpha 1)
- CYP2E1 (cytochrome P450 family 2 subfamily E member 1)
- CCND2 (cyclin D2)
- IREB2 (iron responsive element binding protein 2)
- NR4A3 (nuclear receptor subfamily 4 group A member 3)
- DCAF11 (DDB1 and CUL4 associated factor 11)
- AKR1C2 (aldo-keto reductase family 1 member C2)
- CCND1 (cyclin D1)
- ADAM10 (ADAM metallopeptidase domain 10)
- LINC03124 (long independently transcribed non-coding RNA 3124)
- DNMT3L (DNA methyltransferase 3 like)
- GADD45B (growth arrest and DNA damage inducible beta)
- COPS7B (COP9 signalosome subunit 7B)
- NNT (nicotinamide nucleotide transhydrogenase)
- ATP2B1 (ATPase plasma membrane Ca2+ transporting 1)
- NASP (nuclear autoantigenic sperm protein)
- TP53BP2 (tumor protein p53 binding protein 2)
- APOE (apolipoprotein E)

Down-regulated or lower (43):
MISP, URI1, CDK5RAP3, FLNB, HGFAC, ARF4, RPL39L, PRKACA, ALDOA, DYNC1LI1, SPEN, MRPL19, HRH4, DDX19A, ASIC2, CCPG1, AKR1C1, DPY19L2P2, EED, SEC22B, DNPH1, NIPSNAP1, ANXA9, QTGAL, CRK,
GOLGB1, ANGPT2, TERF2IP, CHIC2, FKBP8, HNRNPH2, FHL1, SCRN1, FPGT, AVPR1A, SDHB, C6orf62, GART, HMG20B, AAGAB, PLEKHM1, FBN1, KNOP1
